Organism: Homo sapiens
Source: Enrichr library L1000 Kinase and GPCR Perturbations
Set type: genes differentially expressed after knockdown, knockout, mutation or overexpression of the named gene
Resource: https://clue.io/

Up-regulated or higher (300):
ABCB4, ABCC6, ABCD4, ABHD4, ABT1, ACAP1, ACTR5, ADAMTS13, ADISSP, ADRA1D, AFG2B, APAF1, APOE, ARIH2, ASMT, ASMTL-AS1, ATG5, ATP11A, ATP6V1D, AVPR1A, AVPR2, BAHD1, BICRA, BMP10, BMP3,
BNIP1, BRD7P3, BRF1, BRF2, BRSK2, BRWD1, C13ORF41, C14orf93, CAPN11, CASR, CCDC33, CCDC87, CCR6, CCR8, CD22, CD300C, CDH16, CDK13, CDKL5, CFAP298, CFAP410, CHIA, CHRNE, CLCNKB, CLP1,
CNTLN, COPE, CSNK1D, CYP19A1, DBT, DDO, DDX19A, DDX28, DDX56, DELEC1, DHX38, DISC1, DNAH2, DRC11, DRD3, DUS2, DYNLT1, EBI3, EHD4, EIF3J, EPB41L1, EPHA1, ERC1, ERICH1, ETV3,
FADS3, FBXL15, FBXO34, FBXW10B, FCAR, FCGR1A, FETUB, FFAR3, FGF22, FKBP4, FLT3LG, FOXB1, FOXD3, FRMD8, FSHR, FUT7, GART, GCK, GDF11, GGCX, GH2, GJA9, GLRA1, GMEB1, GMEB2,
GNAT1, GOLGA2P5, GPATCH3, GPR173, GPR50, GPR75, GPS1, GRM6, GRM8, GRTP1, GTF2A2, GTF2F1, GUCA1B, GUCY2D, H4C4, HCRTR1, HEMK2, HESX1, HIC1, HIC2, HMGB1, HNF1A, HNF4A, HOXD10, HOXD13,
HOXD9, HPS6, HSPA4, HUWE1, IGLV6-57, IL12RB1, ILF3, ING1, IRGQ, ISG20L2, ITSN1, IVD, KCNAB3, KCNH1, KCNJ14, KCNJ15, KHK, KIR2DL1, KRT19P2, LCMT2, LGALS14, LILRA5, LOC100131825, LOC100506571, LOC390940,
LOC441601, LOXL1, LRCH4, LRFN3, LRRC23, LRRC42, LYN, LYPLA2, MAGEC2, MAPRE1, MCPH1, METTL25B, MFAP1, MIEF1, MINDY2, MLL4, MLST8, MMP15, MOGAT2, MORC3, MOS, MPI, MTHFS, MTMR10, MTNAP1,
MTRF1, MYO5A, N4BP2L2-IT2, NCKIPSD, NCLN, NEU2, NGDN, NONO, NPAP1, NPHS1, NPHS2, NRDE2, NTN1, NTSR1, OAZ2, OGFR, OR1G1, OR2H2, OR2J2, OSM, OVOL1, P2RY4, PAK6, PCGF3, PCLO,
PFKL, PGRMC1, PIK3R4, PIP4K2B, PKNOX1, PLP1, PLPBP, PLXNB1, POLG, PPARD, PRAMEF11, PRDM9, PRKAG2, PRKN, PWP2, RAB14, RANBP3, RNASEL, RORB, ROS1, RPAP1, RPP14, RPUSD2, RRAGB, RREB1,
RRP1, RSL1D1, S100A4, S1PR2, SAE1, SARDH, SDHA, SEC14L3, SERGEF, SETD2, SIRT4, SLC11A2, SLC22A13, SLC22A6, SLC22A7, SLC4A5, SLC6A13, SLC8A1, SLC9A3, SMARCA4, SMARCC1, SNIP1, SNTB1, SOCS1, SP3P,
SPATA6L, SPTLC2, SRP14, SSRP1, STX10, SUGP1, SUPT20H, SZT2, TAAR3P, TCAF1, TELO2, TEX13B, TFB1M, THTPA, TICAM1, TM9SF4, TMEM115, TMEM53, TOE1, TPT1, TPT1P8, TRIM17, TRIM21, TRIM26, TRPC7,
TUBBP5, TUBGCP2, TUBGCP4, UBE3A, UNC45A, URB1, USP39, UTF1, VAC14, VPS26C, WDR25, WDR76, WNT2B, XCR1, XYLB, YJU2, ZBTB48, ZFP2, ZFP36L1, ZNF343, ZNF44, ZNF549, ZNF550, ZNF609, ZNF79

Down-regulated or lower (300):
ABCA12, ABCB6, ABCB9, ABCG4, ACAP2, ACTL7B, ADAM20, ADAM30, ADAM5, ADAM9, ADCY10, ADCYAP1R1, ADTRP, AFDN, AKAP4, AKIRIN2-AS1, ALAS1, ALK, ALX3, AMELY, AP5Z1, ARHGEF12, ARHGEF26, ATF7, ATP1B4,
ATP9A, AURKC, B3GAT1, B3GNT4, B9D1, BCL9, BICRAL, BRS3, BTRC, BUB3, C22orf31, C2CD5, CA5B, CACNA1S, CACNB4, CANT1, CBX8, CCDC82, CCDC90B, CCIN, CCKAR, CDH7, CDKL2, CENPI, CFAP44,
CFAP70, CHRNB3, CLCN4, CNGB3, CPLANE2, CPLX2, CRYGA, CST8, CTAGE1, CUL3, CYLC1, CYLC2, CYP1A2, CYP2C19, CYP2U1, DCAF17, DCHS2, DECR1, DIAPH2-AS1, DLGAP1, DLX6, DNAH3, DOCK9, DSCAM, DTNB,
DUSP7, ECT2, EFR3B, ENOX2, EPB41L5, EZH1, FAM120C, FAM66D, FGF20, FGF3, FICD, FLJ11710, FMO6P, FOXL1, FOXM1, FOXN3-AS2, FRS3, FSCN3, FXN, GABRG3, GAGE1, GDNF, GID4, GLP1R, GNAT3,
GPATCH1, GPER1, GPR107, GRK4, GSTCD, GTF2E2, H2AP, H4C2, HAND2, HERC3, HES2, HOXC13, HR, HRH3, IBA57, IFNA4, IGH, IL17A, IL1RAPL2, IL21, IL5RA, ING4, KCNB2, KCNQ4, KDM4D,
KIF15, KIF20B, KIR3DX1, KLK14, KRT37, KRT38, KRT75, LHX5, LINC00474, LINC00588, LINC01565, LINC01711, LMO7, LMTK2, LMX1B, LOC100128640, LOC100129648, LOC100130741, LOC100131510, LOC145678, LOC647070, LRRC37BP1, LUZP2, MAML3, MAN1A2,
MAPK4, MBL1P, MCOLN3, MED14, MED20, MGAT5, MID2, MMP20, MPIG6B, MRPL19, MS4A5, MTDH, MYCNOS, MYF5, MYOD1, NAA40, NAA80, NCOR1, NEK2, NEUROD2, NEUROD4, NF2, NGLY1, NMBR, NOS1,
NPAT, NPHP1, NR2C1, NTRK3, NUDT18, NXPE3, NYX, OAZ3, OBP2A, OCA2, OLR1, ONECUT2, OPA1, OR12D2, OR1A1, OR1E1, OR52A1, OR7E24, PARD6B, PCDHB1, PCM1, PDE6A, PGK2, PHLDB1, PLA2G6,
PLSCR2, PMS1, POLR1G, POLR1HASP, POLR2J4, POM121L2, POM121L9P, PPFIA4, PPP2CB, PPP2R5A, PRAMEF12, PRKCG, PRM1, PRMT8, PRPS1L1, PSMB2, PTPN1, PTTG3P, PUS7L, PZP, RAD52, RAPSN, RARS2, RASAL2, RBM12B-AS1,
RECK, RECQL5, RFPL3, RGP1, RGR, RGS6, RGSL1, RIMS2, RPL7, RPS12, RPS29, RUNX2, SCAND2P, SCIN, SCN1B, SEMA4G, SH3GL3, SHCBP1L, SLC14A2, SLC33A1, SLC38A12, SLC39A9, SLC49A3, SLC7A10, SLC9A7,
SOX30, SPAM1, STAMBP, STX6, SYCP1, SYNGR4, TAS2R14, TAS2R8, TBX10, TBX6, TCP10L3, TERF2IP, TEX28, THAP3, TIMM8A, TLX1, TMEM184B, TMEM212, TMEM74B, TRADD, TRD, TRIM48, TRPM6, TTC22, TTLL5,
TUB, U2AF2, UBE2D2, UBQLN3, ULK4, URB2, UTP25, VAMP4, VASH2, VPS45, VPS50, WNT1, WSCD2, XIAP, ZFP64, ZIC4, ZNF142, ZNF174, ZNF235, ZNF280B, ZNF287, ZNF518A, ZNF639, ZNF764, ZPBP

Set: NEK4 knockdown 96h HCC515
